# Everolimus_NCI-H2030

Organism: Homo sapiens
Source: Harmonizome dataset Tahoe Therapeutics Tahoe 100M Perturbation Atlas
Set type: drug perturbation
Association: gene-drug perturbation associations by differential expression of gene following drug perturbation
Measurement: gene expression by RNA-seq

Everolimus perturbation in NCI-H2030 cell line (Tahoe Therapeutics)

Increased expression (100):
- MT2A (metallothionein 2A)
- GRAMD1B (GRAM domain containing 1B)
- FTH1 (ferritin heavy chain 1)
- PM20D1 (peptidase M20 domain containing 1)
- ARIH1 (ariadne RBR E3 ubiquitin protein ligase 1)
- PLOD2 (procollagen-lysine,2-oxoglutarate 5-dioxygenase 2)
- S100A6 (S100 calcium binding protein A6)
- TXNRD1 (thioredoxin reductase 1)
- ZFAND3 (zinc finger AN1-type containing 3)
- FAM107B (family with sequence similarity 107 member B)
- OSMR (oncostatin M receptor)
- PITPNC1 (phosphatidylinositol transfer protein cytoplasmic 1)
- SOD2 (superoxide dismutase 2)
- SEMA3C (semaphorin 3C)
- GBE1 (1,4-alpha-glucan branching enzyme 1)
- DHRS7 (dehydrogenase/reductase 7)
- VIM (vimentin)
- CYP24A1 (cytochrome P450 family 24 subfamily A member 1)
- HSP90AB1 (heat shock protein 90 alpha family class B member 1)
- CXCL8 (C-X-C motif chemokine ligand 8)
- BIRC6 (baculoviral IAP repeat containing 6)
- DOCK5 (dedicator of cytokinesis 5)
- ITGA2 (integrin subunit alpha 2)
- NRG1 (neuregulin 1)
- SIK3 (SIK family kinase 3)
- ARID1B (AT-rich interaction domain 1B)
- STC1 (stanniocalcin 1)
- DSE (dermatan sulfate epimerase)
- TBC1D8 (TBC1 domain family member 8)
- KYNU (kynureninase)
- ERO1A (endoplasmic reticulum oxidoreductase 1 alpha)
- ANGPTL4 (angiopoietin like 4)
- HLA-B (major histocompatibility complex, class I, B)
- ITCH (itchy E3 ubiquitin protein ligase)
- MNAT1 (MNAT1 component of CDK activating kinase)
- HIVEP2 (HIVEP zinc finger 2)
- WAC (WW domain containing adaptor with coiled-coil)
- CFLAR (CASP8 and FADD like apoptosis regulator)
- HLA-E (major histocompatibility complex, class I, E)
- RPS12 (ribosomal protein S12)
- HLA-A (major histocompatibility complex, class I, A)
- NTN4 (netrin 4)
- TIMP1 (TIMP metallopeptidase inhibitor 1)
- NEK7 (NIMA related kinase 7)
- GOLGA4 (golgin A4)
- YWHAZ (tyrosine 3-monooxygenase/tryptophan 5-monooxygenase activation protein zeta)
- PDIA3 (protein disulfide isomerase family A member 3)
- CHD1 (chromodomain helicase DNA binding protein 1)
- PYGL (glycogen phosphorylase L)
- ITSN2 (intersectin 2)
- SIPA1L1 (signal induced proliferation associated 1 like 1)
- AKAP12 (A-kinase anchoring protein 12)
- KIF5B (kinesin family member 5B)
- COPA (coat protein complex I subunit alpha)
- NCKAP1 (NCK associated protein 1)
- B2M (beta-2-microglobulin)
- RPS7 (ribosomal protein S7)
- IRAK2 (interleukin 1 receptor associated kinase 2)
- KDM2A (lysine demethylase 2A)
- GPBP1 (GC-rich promoter binding protein 1)
- GLG1 (golgi glycoprotein 1)
- RPS17 (ribosomal protein S17)
- KIF13A (kinesin family member 13A)
- CCL5 (C-C motif chemokine ligand 5)
- PRRC2C (proline rich coiled-coil 2C)
- GPHN (gephyrin)
- RPL17-C18orf32 (RPL17-C18orf32 readthrough)
- RB1CC1 (RB1 inducible coiled-coil 1)
- ARID2 (AT-rich interaction domain 2)
- LDHA (lactate dehydrogenase A)
- NFE2L2 (NFE2 like bZIP transcription factor 2)
- EVI5 (ecotropic viral integration site 5)
- MAP3K20 (mitogen-activated protein kinase kinase kinase 20)
- ITGB5 (integrin subunit beta 5)
- TERF2IP (TERF2 interacting protein)
- IL6 (interleukin 6)
- FBXL20 (F-box and leucine rich repeat protein 20)
- SENP6 (SUMO specific peptidase 6)
- SFPQ (splicing factor proline and glutamine rich)
- PPP2R5E (protein phosphatase 2 regulatory subunit B'epsilon)
- PSEN1 (presenilin 1)
- PUM1 (pumilio RNA binding family member 1)
- RPL26 (ribosomal protein L26)
- PUM2 (pumilio RNA binding family member 2)
- TPD52 (tumor protein D52)
- NFAT5 (nuclear factor of activated T cells 5)
- IGF2BP3 (insulin like growth factor 2 mRNA binding protein 3)
- USP37 (ubiquitin specific peptidase 37)
- PHF21A (PHD finger protein 21A)
- MLLT10 (MLLT10 histone lysine methyltransferase DOT1L cofactor)
- JMJD1C (jumonji domain containing 1C)
- CDCP1 (CUB domain containing protein 1)
- NAMPT (nicotinamide phosphoribosyltransferase)
- LONP2 (lon peptidase 2, peroxisomal)
- ZSWIM6 (zinc finger SWIM-type containing 6)
- SEC23A (SEC23 homolog A, COPII component)
- ZNF148 (zinc finger protein 148)
- MED13 (mediator complex subunit 13)
- AGO3 (argonaute RISC catalytic component 3)
- SVIL (supervillin)

Decreased expression (100):
GAPDH ACTG1 PABPC1 THSD4 DYNC1H1 FTL HSPA5 HNRNPA2B1 PDE4D AHNAK DST RAD51B SLC38A2 TFPI2 CMIP KCNMA1 SHANK2 POTEF FMNL2 IGF2 PTMA PKM RERE TMSB10 HSP90B1
YBX1 MAML3 RPL35A IMMP2L DOCK4 SLC35F3 NEGR1 HMGA1 MAP1LC3B TM4SF1 ARHGEF28 UTRN EXT1 HNRNPH1 AP2B1 ATP5F1B PDE8A PRKDC PPP3CA RPS29 PRR16 CCT5 NUCKS1 DDX5 ADGRG6
VDAC1 TPM1 AK1 BICC1 THBS1 ROBO2 NQO1 NHS GNAS SEMA3A S100A10 NEDD4L EIF1 TTC28 EFNA5 CALM2 CDH4 VCL GLIS3 TOP2A LDHB DEK ARHGAP12 ECT2 FUS
PRKCE ITGB1 IER3 FLNA UBC CANX HMGB1 ACLY IGFBP4 RPS21 SPRED2 RPS15 TRMT112 TMEM123 EPB41L2 LRMDA EIF4A2 COTL1 TAGLN2 PFKP INPP4B LARP4B ANLN PFN1 TRA2B
